# Salmonella enterica serovar Typhimurium_mouse_cecum_GDS4622_microbe:67

Organism: Mus musculus
Source: Enrichr library Microbe Perturbations from GEO
Set type: genes differentially expressed after infection
Resource: http://www.ncbi.nlm.nih.gov/geo/

Up-regulated or higher (381):
Ifit1bl2, Lypd8l, 9330175E14Rik, AB124611, Acer3, Acod1, AI607873, AI747448, Ak4, Akt3, Alpk1, Anapc15, Anln, Anxa8, Apaf1, Apobec3, Apol11b, Apol6, Apol7a, Apol9b, Aqp4, Arhgap19, Arhgdib, Arhgef12, Art2a,
Art2b, Asns, B3galt5, B3gnt5, Batf2, BC023105, BC025446, BC037034, Bcl2a1d, Bcl2l15, Bcl3, Blm, Bora, Brip1, Bst1, Bub1, C1s1, C2, Faap24, Cip2a, Casp12, Casp4, Ccl12, Ccl2, Ccl3,
Ccl5, Ccl7, Ccl8, Ccnf, Ccnyl1, Ccr5, Ccrl2, Cd274, Cd53, Cd69, Cdca2, Cebpd, Cenpe, Cenpf, Cenpi, Cenpn, Cenpq, Cep192, Cep55, Ch25h, Chi3l1, Ciita, Clec12a, Clec4a3, Clec4e,
Clec5a, Clec7a, Cmpk2, Mcpt1, Csf3r, Csprs, Csta1, Cxcl10, Cxcl2, Cxcl5, Cxcl9, Cxcr2, Cybb, D730005E14Rik, Dcp2, Ddias, Ddx52, Depdc1a, Dhrs9, Dhx58, Dimt1, Dnase1l3, Duox2, Duoxa2, E2f8,
Egln3, Eif2ak2, Epha2, Ereg, Eri2, Esco2, Etv6, Fam111a, Fbxo5, Fcgr4, G530011O06Rik, Gbp11, Gbp2, Gbp2b, Gbp3, Gbp4, Gbp5, Gbp6, Gbp7, Gbp8, Gbp9, Gch1, Gdap10, Gen1, Gins1,
Gm11545, Gm12185, Gm12250, Zfp991, Gm3002, Gvin2, Gm4841, Iigp1c, Gm5424, Gvin-ps3, Gvin4, Gmppb, Gna14, Lilrb4b, Gpr141, Gpx3, Gsap, Gk, Gzmb, H2-DMa, H2-Q5, H2-T24, H2-T22, H2ac21, Haus7,
Hdc, Herc6, Hgf, Hmbox1, Hmmr, Hnf4g, Hp, Hspa12a, Ifit3b, Icam1, Ido1, Ifi203, Ifi205, Ifi44, Ifit1, Ifit2, Ifit3, Ifitm6, Ifng, Igfbp5, Igkv5-43, Igsf6, Iigp1b, Il18bp, Il1a,
Il1b, Il1rn, Il2ra, Il2rg, Il33, IL1F9, Il6, Inf2, Inpp1, Irgm1, Irgm2, Isg15, Kif23, Klra2, Klrk1, Knl1, Lcn2, Lilrb4a, LOC100038947, Lrg1, Ltv1, Ly6f, Ly6i, Ly96, Magohb,
Med27, Melk, Mfsd2a, Mir18, Mis18bp1, Mlkl, Mmp10, Mmp13, Mmp3, Ifi211, Mrpl13, Ms4a4c, Ms4a4d, Ms4a6b, Ms4a6d, Mx1, Mx2, Myc, Myef2, Naa25, Ncapg, Nek2, Neto2, Nkg7, Nkrf,
Nlrc5, Nlrp9b, Noc3l, Nol7, Nos2, Nucb2, Nup133, Nup43, Oas1b, Oas2, Orm2, Osgin2, Osmr, Parp11, Parp14, Pfkfb3, Phf11a, Phf11d, Pilra, Pira2, Pla2g12b, Pla2g2a, Pla2g5, Plaur, Plek,
Plet1, Plk1, Plscr2, Pole2, Pprc1, Prim2, Prrg4, Psat1, Psmb8, Ptgs2, Ptk6, Ifi208, Ifi213, Ifi209, Rad54l, Rdh16, Rdh18-ps, Reg3b, Reg3g, Rif1, Rigi, Ripk2, Ripk3, Rnf125, Rnf19b,
Rnf213, Rpa3, Rrm2, Rrp1b, Rsad2, Rtp4, S100a8, Sbno2, Scn3b, Sell, Serpina3f, Serpina3h, Serpina3n, Serpinb9, Sf3b4, Sh3bp2, Sidt1, Ska3, Slamf7, Slamf8, Slc13a1, Slc15a1, Slc16a3, Slc39a10, Slc51b,
Slc5a9, Slc7a11, Slc7a5, Slfn1, Slfn2, Slfn4, Slfn8, Smpdl3b, Snora20, Snora24, Snora69, Snord118, Snord52, Snord87, Snx10, Socs1, Socs3, Sp100, Spi1, Spink1, Stat2, Steap4, Sting1, Stom, Suv39h1,
Tac1, Taf12, Taf4b, Tap1, Tat, Tbc1d7, Tc2n, Trgv1, Trgv6, Tfrc, Tgm2, Tgtp1, Thbs1, Themis2, Tifa, Timp1, Tlr11, Tlr13, Tlr4, Tm6sf2, Tmem184c, Tnf, Tnfaip2, Tnfrsf23, Tnfsf10,
Tnip3, Tpx2, Trafd1, Trem1, Trgv2, Trim15, Trim21, Trim30a, Trim30d, Trim40, Trmt10a, Trmt13, Tubgcp5, Tyw5, Ubd, Ube2l6, Upp1, Urah, Usp18, Utp15, Utp18, Vbp1, Vmn1r143, Wars1, Xaf1,
Xdh, Yars2, Zbp1, Zdhhc2, Zfp160, Zfp317

Down-regulated or lower (219):
Ackr4 Mroh8 Fmo5 Txnip Gpt Gpihbp1 Ugt1a10 Rnf152 Gm5592 Ugt2b34 Zg16 Slc34a2 mt-Co2 Gstm1 Ces2b Cyp2e1 Reg4 Fgf1 Ahcyl2 Acsl3 Arl14epl Nrep Defa25 GMCL1L Cyp2c65
Sult1a1 Pck1 Hpgd Igkc Ces1g Ces1d Acsm3 Pcp4 Ugt2b5 Cdrt4 Pdlim3 Mir320 Thbs2 Gm1971 Klk1b11 Igkv6-20 Sgk1 Dbp Ifnl2 Sparcl1 Fmo1 Sstr2 Crxos Aspn BC089491
Ugdh Ces2e Slc17a4 Klk1 Hsd3b3 Stard5 Or2w6 Gm10406 Selenbp1 Mospd1 Cbr2 H2al1m Stfa1 Acta2 Tagln Ca2 Ly6g6c Acsf2 Selenbp2 B3gnt6 Gm5458 Rbp1 Dio1 Ca3 Gm20831
Actg2 Myl9 Speer4d Ces2c Alpi Hadh Odad4 Crip1 Slc37a2 Trpv3 Entpd5 Scin Trpm6 Aoc1 Tff3 Sycn Aoc3 Rbl1 Abcb1a Mir680-2 Ces1f Dpep1 Akr1c19 Pmp22 Mir598
Spata31d1a Klk1b4 Gm20852 Tspan3 Igh-VX24 Mir680-3 Fthl17f Slc10a4 Cyp2d22 Slc20a1 Mir196a-1 Zfp804a Vmn1r152 Hsd17b2 Fabp2 Mir216b Tmt1a2 Cd163 Cbr1 Cyp2w1 Tpm2 Tmem171 Prp2 Crnn 1700019M22Rik Cyp3a13
Cyp24a1 H1f2 Aqp1 Klk1b24 Hmgcs2 Adh1 Ugt8a Gm13290 Cubn Slc6a14 Ttr Gm5941 Gm13629 Slc30a10 Ifna12 Cd209f Igfbp6 Bche Gal3st2c Maob Vsig2 Fmo2 Cpn1 Gm5114 Cmtm8
Pls3 Ogn Krtap4-1 1810065E05Rik Tmt1a3 Itga8 Slc26a3 Chp2 Atp6-ps Aqp8 Gsdmc2 Hao2 Zfp74 Mir122 Mep1a Gm20809 Gm14819 Usp17ld Sult1c2 Ces2a Cyp4b1 Clca1 Or3a1b Cyp2c55 Sult1d1
Tektip1 Krt77 Cyp2d26 Aadac Gas1 Hsd17b13 Svs3b Retnla Bkgd Tuba3b Aldob Selenop Myh11 Wfdc6a Gstm3 Ank Clec2e Cat AY512931 Gm5590 Try5 Tgoln2 St3gal5 Tsku Cox7a1
Gde1 Or6c8 Tppp Vmn2r42 Mirlet7a-1 Hsd3b2 Slc27a2 Nqo1 Fcrl2 Pdk2 Cacng4 Apoa1 Adamdec1 Trp53inp1 Trdn Slc22a4 Maoa Gstk1

Study: GDS4622
